Organism: Homo sapiens
Source: Enrichr library LINCS L1000 Chem Pert
Set type: genes differentially expressed after treatment with a drug or compound
Resource: https://clue.io/

Up-regulated or higher (166):
AASS, ABCA1, ACTG1, ADCY2, ADH5, ADRA2A, AHSA1, ALDOB, AMT, AMZ2, ANKRD10, ANKRD12, ANP32A, ANXA4, AP2S1, APOE, ARFIP2, ARHGAP28, ARID1A, ARID5A, ARL6IP1, ASRGL1, ATG9A, ATP11A, ATP9B,
ATXN10, B9D2, BAP1, BATF, BBX, BSPRY, BTG3, C11ORF48, C11orf71, C1QA, C1QB, C2CD2L, C2CD5, C3, C5, C6orf47, C6orf62, CACNG5, CACYBP, CALM3, CAPN11, CAPZA2, CCDC59, CCL25, CCR9,
CD81, CDC40, CDH3, CDHR1, CENPI, CENPS, CEP68, CEP72, CEP76, CHRNA9, CIAO3, CLN3, CLU, CNTN1, COL11A2, COL1A1, COPZ2, COX16, CRCP, CREB3L1, CTAGE1, CTBP1, CYP46A1, DCAF10, DDX28,
DGCR11, DICER1, DNAI2, DSG2, DTL, DYNLT1, DYRK1B, EDEM3, ELAC2, ELAVL1, EML3, ENSA, EP300, EPOR, EPS8L1, ERG, ERGIC3, ERLIN1, EZH1, FBL, FBXL12, FNBP1, FOXC2, GPC1, GRID2,
HEBP1, HIBCH, HLF, HNF4G, HOMER2, HSD17B11, HSP90B1, HSPH1, IFNA2, IGFBP1, IGHM, IL6ST, ITGB3BP, JPT2, KIF5C, KXD1, LGALS4, LOXL1, LYRM1, MAIP1, MELK, MNAT1, MPC2, MPIG6B, MTHFD2,
MVB12B, NABP1, NMT1, NOP16, NREP, NUSAP1, PAX8, PHGDH, PKP3, PLXDC1, PODXL, POLD4, PPARG, PRCP, PTGES, PTK2B, RBMX, REEP5, REG1CP, RER1, REX1BD, RFC2, RFPL2, RFX1, RITA1,
SH3BP5, SLC19A4P, SLC22A1, SLC30A10, SMG7-AS1, SORBS3, SPACA9, STK25, TCERG1, TFDP2, TRIM13, UBE2C, UBQLN2, VAV3, VWA7, ZNF586

Down-regulated or lower (95):
- CUL3 (cullin 3)
- COLQ (collagen like tail subunit of asymmetric acetylcholinesterase)
- FOXG1 (forkhead box G1)
- GINS1 (GINS complex subunit 1)
- FBXO11 (F-box protein 11)
- ATP6V1D (ATPase H+ transporting V1 subunit D)
- GNL3L (G protein nucleolar 3 like)
- ANK1 (ankyrin 1)
- ASB1 (ankyrin repeat and SOCS box containing 1)
- NR3C2 (nuclear receptor subfamily 3 group C member 2)
- PSMD10 (proteasome 26S subunit, non-ATPase 10)
- RABEPK (Rab9 effector protein with kelch motifs)
- APOBEC1 (apolipoprotein B mRNA editing enzyme catalytic subunit 1)
- HLA-DRA (major histocompatibility complex, class II, DR alpha)
- LHCGR (luteinizing hormone/choriogonadotropin receptor)
- CHIC2 (cysteine rich hydrophobic domain 2)
- CPNE6 (copine 6)
- CLN5 (CLN5 lysosomal BMP synthase)
- COPB2 (coat protein complex I subunit beta 2)
- PRAMEF11 (PRAME family member 11)
- CPOX (coproporphyrinogen oxidase)
- IGF2R (insulin like growth factor 2 receptor)
- ALDH9A1 (aldehyde dehydrogenase 9 family member A1)
- HDAC6 (histone deacetylase 6)
- CWH43 (cell wall biogenesis 43 C-terminal homolog)
- CYP2E1 (cytochrome P450 family 2 subfamily E member 1)
- CD14 (CD14 molecule)
- RBM6 (RNA binding motif protein 6)
- C10orf95 (chromosome 10 open reading frame 95)
- DAXX (death domain associated protein)
- EFNA4 (ephrin A4)
- ELF4 (E74 like ETS transcription factor 4)
- ADAMTS7 (ADAM metallopeptidase with thrombospondin type 1 motif 7)
- DUSP22 (dual specificity phosphatase 22)
- CTTN (cortactin)
- CTNNA1 (catenin alpha 1)
- MSH6 (mutS homolog 6)
- EIF1 (eukaryotic translation initiation factor 1)
- SPAG7 (sperm associated antigen 7)
- BAIAP3 (BAI1 associated protein 3)
- CA4 (carbonic anhydrase 4)
- CEBPA (CCAAT enhancer binding protein alpha)
- TP53BP1 (tumor protein p53 binding protein 1)
- LINC01565 (long independently transcribed non-coding RNA 1565)
- MAP1LC3B (microtubule associated protein 1 light chain 3 beta)
- LYST (lysosomal trafficking regulator)
- EPOR (erythropoietin receptor)
- BABAM2 (BRISC and BRCA1 A complex member 2)
- BTN3A1 (butyrophilin subfamily 3 member A1)
- MAPKAPK2 (MAPK activated protein kinase 2)
- AKTIP (AKT interacting protein)
- GUSBP11 (GUSB pseudogene 11)
- PPP1CA (protein phosphatase 1 catalytic subunit alpha)
- LDLRAP1 (low density lipoprotein receptor adaptor protein 1)
- LBP (lipopolysaccharide binding protein)
- ARL3 (ARF like GTPase 3)
- GRIK3 (glutamate ionotropic receptor kainate type subunit 3)
- PSMG1 (proteasome assembly chaperone 1)
- ALDH6A1 (aldehyde dehydrogenase 6 family member A1)
- NUS1P3 (NUS1 pseudogene 3)
- PRPF18 (pre-mRNA processing factor 18)
- CD80 (CD80 molecule)
- CLEC1B (C-type lectin domain family 1 member B)
- DDX3X (DEAD-box helicase 3 X-linked)
- ALDOA (aldolase, fructose-bisphosphate A)
- GRB10 (growth factor receptor bound protein 10)
- CALU (calumenin)
- TEAD3 (TEA domain transcription factor 3)
- RLBP1 (retinaldehyde binding protein 1)
- EGFR (epidermal growth factor receptor)
- ALX3 (ALX homeobox 3)
- TEP1 (telomerase associated protein 1)
- KDR (kinase insert domain receptor)
- CHL1 (cell adhesion molecule L1 like)
- PCM1 (pericentriolar material 1)
- CTAG2 (cancer/testis antigen 2)
- AP1S1 (adaptor related protein complex 1 subunit sigma 1)
- TDRD3 (tudor domain containing 3)
- CHRNG (cholinergic receptor nicotinic gamma subunit)
- HFE (homeostatic iron regulator)
- GFPT1 (glutamine--fructose-6-phosphate transaminase 1)
- CBLIF (cobalamin binding intrinsic factor)
- IKZF4 (IKAROS family zinc finger 4)
- B4GALT7 (beta-1,4-galactosyltransferase 7)
- ARPC3 (actin related protein 2/3 complex subunit 3)
- CADM4 (cell adhesion molecule 4)
- ADK (adenosine kinase)
- ADCY9 (adenylate cyclase 9)
- CRYZ (crystallin zeta)
- DICER1 (dicer 1, ribonuclease III)
- SHC1 (SHC adaptor protein 1)
- RECK (reversion inducing cysteine rich protein with kazal motifs)
- DTNA (dystrobrevin alpha)
- EBP (EBP cholestenol delta-isomerase)
- ALDH7A1 (aldehyde dehydrogenase 7 family member A1)

Gene set: CPC006 HT29 6H-mln2238-10.0
